Organism: Homo sapiens
Source: Harmonizome dataset CMAP Signatures of Differentially Expressed Genes for Small Molecules
Set type: small molecule perturbation
Association: gene-small molecule associations by differential expression of gene following small molecule perturbation
Measurement: gene expression by microarray

Increased expression (100):
DCAF4, SMARCA1, GNL3L, CEP41, ENPEP, ZNF79, REPS1, IL11, CCDC57, PCSK6, PTPN11, MSR1, AKAP8L, BICD1, MRNIP, YIPF4, PTAFR, H3C8, NIPAL2, MEFV, HOXA9, RAB6A, KDM8, KLHL20, RCN3,
MMP14, EXD3, CCDC28B, ARMC9, AXIN1, PLCG1, LPCAT3, ZSCAN18, CAMTA1, PTGIS, ZNF345, ZNF512B, PCDH12, AREG, FAM13A, DDX31, WAPL, HLCS, BTN3A1, PDLIM2, TRMT61A, TRGV5, SPRED2, GPD2, ZBTB22,
PDE4D, RBPMS, PI4KB, IMPG2, IL1RN, FBXL6, GIT1, WWP2, DLG5, NF2, RASGRP2, LDLRAD4, BTD, EPHB6, DCAF13, PRMT2IP, DVL1, ZNF428, DAPK3, AFDN, MYH14, ATP11A, PSMD11, CMKLR2, RRBP1,
DFFB, RGS10, NMT2, SPTLC2, MASP2, PSMD9, PTGES2, SORBS3, ITGB4, SLC11A1, GPR153, NTSR1, RAD54L2, GNAT2, DDN, NCR2, CDC42EP2, FCMR, HIGD2A, CALM1, CASP10, PRR7, HYAL2, POM121L2, ZFYVE9

Decreased expression (98):
- YIPF3 (Yip1 domain family member 3)
- MX1 (MX dynamin like GTPase 1)
- FNBP1L (formin binding protein 1 like)
- PLEKHM2 (pleckstrin homology and RUN domain containing M2)
- ACYP2 (acylphosphatase 2)
- GEMIN8 (gem nuclear organelle associated protein 8)
- H2BC17 (H2B clustered histone 17)
- CEP97 (centrosomal protein 97)
- ADAM23 (ADAM metallopeptidase domain 23)
- FBXL7 (F-box and leucine rich repeat protein 7)
- CDKN1A (cyclin dependent kinase inhibitor 1A)
- KPTN (kaptin, actin binding protein)
- SH2B2 (SH2B adaptor protein 2)
- CD320 (CD320 molecule)
- OASL (2'-5'-oligoadenylate synthetase like)
- GRAMD1B (GRAM domain containing 1B)
- QSER1 (glutamine and serine rich 1)
- ZDHHC24 (zDHHC palmitoyltransferase 24)
- H2AC17 (H2A clustered histone 17)
- PLA2G15 (phospholipase A2 group XV)
- CES3 (carboxylesterase 3)
- YY2 (YY2 transcription factor)
- ALS2CL (ALS2 C-terminal like)
- LILRA6 (leukocyte immunoglobulin like receptor A6)
- CIDEC (cell death inducing DFFA like effector c)
- ZNF701 (zinc finger protein 701)
- RUSC2 (RUN and SH3 domain containing 2)
- GLCE (glucuronic acid epimerase)
- HS1BP3 (HCLS1 binding protein 3)
- DUSP2 (dual specificity phosphatase 2)
- TEDC2 (tubulin epsilon and delta complex 2)
- MKS1 (MKS transition zone complex subunit 1)
- LAGE3 (L antigen family member 3)
- EDEM2 (ER degradation enhancing alpha-mannosidase like protein 2)
- PDLIM1 (PDZ and LIM domain 1)
- FAM50B (family with sequence similarity 50 member B)
- LSM14B (LSM family member 14B)
- PROCR (protein C receptor)
- PIP5K1C (phosphatidylinositol-4-phosphate 5-kinase type 1 gamma)
- ETV4 (ETS variant transcription factor 4)
- GPR27 (G protein-coupled receptor 27)
- ZCWPW1 (zinc finger CW-type and PWWP domain containing 1)
- MAP3K3 (mitogen-activated protein kinase kinase kinase 3)
- MGAT4A (alpha-1,3-mannosyl-glycoprotein 4-beta-N-acetylglucosaminyltransferase A)
- H1-4 (H1.4 linker histone, cluster member)
- STIMATE (STIM activating enhancer)
- RETN (resistin)
- CHST10 (carbohydrate sulfotransferase 10)
- ARHGEF1 (Rho guanine nucleotide exchange factor 1)
- TMEM268 (transmembrane protein 268)
- C3 (complement C3)
- LINS1 (lines homolog 1)
- DZANK1 (double zinc ribbon and ankyrin repeat domains 1)
- RFXAP (regulatory factor X associated protein)
- STEAP3 (STEAP3 metalloreductase)
- BPNT2 (3'(2'), 5'-bisphosphate nucleotidase 2)
- MAFB (MAF bZIP transcription factor B)
- RNF122 (ring finger protein 122)
- CYP17A1 (cytochrome P450 family 17 subfamily A member 1)
- CLGN (calmegin)
- KIAA0319L (KIAA0319 like)
- MYBL1 (MYB proto-oncogene like 1)
- GJA1 (gap junction protein alpha 1)
- SCAI (suppressor of cancer cell invasion)
- ARFGAP1 (ARF GTPase activating protein 1)
- NFKBIL1 (NFKB inhibitor like 1)
- DYSF (dysferlin)
- ZNF768 (zinc finger protein 768)
- CBL (Cbl proto-oncogene)
- AEN (apoptosis enhancing nuclease)
- IFNA14 (interferon alpha 14)
- ZFYVE16 (zinc finger FYVE-type containing 16)
- SCAMP4 (secretory carrier membrane protein 4)
- TRAF6 (TNF receptor associated factor 6)
- TMBIM1 (transmembrane BAX inhibitor motif containing 1)
- GGTLC1 (gamma-glutamyltransferase light chain 1)
- APOL6 (apolipoprotein L6)
- ZNF76 (zinc finger protein 76)
- F8 (coagulation factor VIII)
- THEM6 (thioesterase superfamily member 6)
- TRNAU1AP (tRNA selenocysteine 1 associated protein 1)
- HECTD3 (HECT domain E3 ubiquitin protein ligase 3)
- FHL3 (four and a half LIM domains 3)
- STBD1 (starch binding domain 1)
- SLITRK5 (SLIT and NTRK like family member 5)
- CHM (CHM Rab escort protein)
- FKBP9 (FKBP prolyl isomerase 9)
- SCAMP5 (secretory carrier membrane protein 5)
- MED9 (mediator complex subunit 9)
- PRR14L (proline rich 14 like)
- PPP1R3C (protein phosphatase 1 regulatory subunit 3C)
- EEF2KMT (eukaryotic elongation factor 2 lysine methyltransferase)
- POMT1 (protein O-mannosyltransferase 1)
- PJA1 (praja ring finger ubiquitin ligase 1)
- AGPAT4 (1-acylglycerol-3-phosphate O-acyltransferase 4)
- SULT1A2 (sulfotransferase family 1A member 2)
- PANX1 (pannexin 1)
- GEM (GTP binding protein overexpressed in skeletal muscle)

Gene set: tridihexethyl-2964
